Il-23 Class-Switch Igg2B Bxd2 GSE145922 1
Mus musculus, Enrichr library RNAseq Automatic GEO Signatures Mouse

Study: GSE145922
Set type: genes differentially expressed between conditions of a GEO RNA-seq study

Up-regulated or higher (249):
1110002E22Rik 4930474N05Rik Abracl AC133103.1 Acbd3 Aff3 Ahsa1 Ahsa2 AIM1 Akap5 Akna Als2cl Amd1 Amigo2 Arap2 Arhgap10 Arid5a Arid5b Armcx1 Asb13 Bag2 Banp Batf BC068281 Bcorl1
Bmpr1a Boc C1qtnf3 Cacybp Card6 Ccdc117 Ccdc6 Ccl3 Ccl4 Ccr5 Cdkl3 Cdkn1b Cdkn2a Chordc1 Ciart Clcn5 Clstn2 Cnst Coq2 Crkl Ctsc Ddi2 Dmrt2 Dnaaf3 Dnaja1
Dnaja4 Dnajb1 Dnase1l2 Ednra Elovl5 Ercc6l2 Ero1a Esrp2 Fam167a Fam8a1 Fer1l5 Ffar1 Fhod3 Fkbp4 Flnb Foxj2 Galnt10 Gbp4 Gbp8 Gm12254 Gm12424 Gm12934 Gm13022 Gm14251 Gm15459
Gm15500 Gm15602 GM21962 Gm2316 GM28046 Gm28551 Gm42669 Gm7899 Gnptab Gns Gpr171 Gprasp1 Gprasp2 Gramd2b Grb7 Gvin2 H1f6 H2ac22 H2ac25 H2bc26 H2bc27 H4c3 Hba-a2 Hdc Hectd4
Hk2 Hoxa5 Hoxa7 Hps4 Hsp90aa1 Hsp90ab1 Hspa1b Hspa4l Hspa8 Hspb1 Hspb3 Hspd1 Hspe1 Hsph1 Ica1l Icos Idua Ier5l Igkv12-41 Igkv14-126 Il9r Ipcef1 Itpr2 Jade2 Jakmip1
Kat2a Kdm4b Klf5 Klra17 L3mbtl3 Lag3 Lamc1 Lbh Lman2l Lrrk2 Ly6a Ly6g6c Ly6i Map7 Mavs Mctp2 Mideas Mob3a Mrgpra2b Mtif2 Mynn Myo1d Nampt Ncf1 Nfat5
Nfatc1 Nfil3 Noc3l Nr4a2 Nudt4 Nynrin P4ha1 Parp3 Pbx3 Pdgfa Pgm2 Pgs1 Phf11b Pla2g4b Pld1 Plin2 Plod2 Plxnb1 Pop5 Prg4 Prodh Ptges3 Rab20 Rasgrf1 Rbm12b1
Rbm15 Retnlg Rnf2 Rnf39 Rpap2 Rpl3-ps1 Rplp0 Runx3 Sack1e Scel Serpinb6b Sesn1 Aig1 Spp1 Sh2d5 Slc38a2 Slc39a10 Slc39a6 Slc49a4 Slc5a3 Sncg Snrnp25 Socs3 St13 Stat1
Stat2 Steap4 Stip1 Svop Sycp2l Tapt1 Tdg Tex26 Thbs2 Tmeff1 Tmem254 Tmem33 Tmie Trav5-1 Trav7d-3 Trav8d-2 Trav8n-2 Trbv13-1 Trbv29 Trbv30 Trbv5 Trim65 Trps1 Txnrd1 Ubqln1
Uggt1 Ulbp1 Upp1 Vgll4 Vmn2r96 Vsig4 Vwde Wdfy2 Wdr82 Xlr4a Xylt1 Zbtb1 Zbtb2 Zfa-ps Zfp12 Zfp146 Zfp217 Zfp281 Zfp433 Zfp451 Zfp566 Zfp638 Zfp664 Zfp773

Down-regulated or lower (250):
Speer1a, Ciapin1, Igkv4-68, B3gnt8, Gm4613, Syn2, Serpina9, Igkv15-103, Mtfr2, Tbk1, Gtf2h4, Espl1, Iglv3, Col14a1, Mt2, Ddx59, Steap3, Bora, Vstm4, Stbd1, Mid1, Igsf8, Il2ra, Stab2, GM20499,
Reep2, Myl4, Ctdsp2-ps, Ddx60, Necap2, Angpt1, Gm3020, Chrac1, Trpm6, Neil1, Igkv9-129, Mpo, Rcan2, 2610524H06Rik, Igkv18-36, Gm14869, Rassf3, Speer1f, Ppil4, Gm2897, Cnot8, Zfp286, Itga5, Oosp1, Gipc1,
Smtn, Ighv1-9, Igkv3-8, Pcdhga9, Msi1, Gzma, Fancl, Elane, Mpg, Ube2c, Pfn2, Ssc4d, Clec2g, Slc7a10, Tnfsf11, Slc7a2, Krt83, Gm8199, Cyp3a63-ps, 3110070M22Rik, Tmem52, Igkv4-58, Jchain, Tdg-ps2, Speer1h,
B3galnt1, Tspan9, Cirbp, Gbp11, Hint1, Lyrm7, Isca2, Igkv6-15, Sugp1, C1ra, Mfge8, Igha, Gmppb, Rufy1, Cidea, Trdv5, Igkv4-51, Cpne4, Ighv1-85, Haghl, Acadvl, Adipoq, Apoc4, Speer1k, Syt14,
Igkv8-21, Trbv19, Alkbh3, Acyp2, Kcnj9, Gm16270, Gm13238, Selenom, Igkv2-137, Ighv1-77, Sec14l2, Ccdc88a, Speer1i, Fstl4, Rasgrf2, Fbxw10, Prtn3, Emp2, Btbd8, Cyp1a1, Or12d12, 2810047C21Rik1, Dus1l, Igkv14-100, Fkbp11,
H1f0, Htra2, Pcdhgc5, Gm8730, Igkv4-57, Clhc1, Pgghg, Zfp414, Igkv4-78, Ighv1-53, Ppp4r3b, Igkv4-54, Depp1, Nsg2, Odf2l, Ccdc87, Cd300ld4, Chrna9, Isg20, Unc13a, Tnip1, Amd2, Igkv4-83, Rplp0-ps1, Nipsnap2,
Gm8778, Gm14165, 1500011B03Rik, D830030K20Rik, Ighv1-61, Ighe, Ccdc69, Igkv8-34, Serhl, Fam110a, Kat5, Usp51, Fam50b, Sirt4, Usp2, Ighv3-5, Mrip-ps, Arl2bp, Nol3, 2310022A10Rik, Fabp7, Gm4204, Ankdd1b, Bckdk, Ccdc175,
Rft1, Mpdu1, Gm9625, Scn8a, Ighv1-63, Gbp9, Arl5c, Ighv1-58, Fastk, Igkv3-12, Igkv3-4, Scnn1b, Gm8797, Mvk, Mxd3, Gm9920, Ces2c, Speer1g, Gm15446, Acsbg1, Itgb3bp, Emc10, Bltp3b, Igkv5-48, Ddx3x,
Alkbh2, Rims3, Cct6b, C920009B18Rik, Cdkn3, Cttn, Cysltr1, Ccl1, Ighg2c, Crocc2, Ctsg, Ccdc28a, Srsf5, Gmpr, Slc6a6, C1qtnf6, Gas6, Tdg-ps, Igkv8-18, Gm6728, Tuba1c, Gm6433, Fcer1a, Tnfrsf17, Mybpc1,
Lage3, Dnajc17, Rora, Rgs4, Armh4, Chac1, Rdh11, Cpt1a, Sned1, Gm20730, Speer1b, Sema6a, Angptl4, M1ap, Kcnk12, Trav14-1, Nprl3, Cnpy2, Rps6-ps3, Atraid, Igkv4-73, Ranbp17, Csrp3, Gm10409, Pkd2l2
